Organism: Homo sapiens
Source: CM4AI KOLF21J CRISPRi Gene Perturbation Atlas, Harmonizome

Up-regulated genes (267):
A2M A3GALT2 AADACL3 ABCA13 ADAP1 ADGRB1 AKR1B15 AMN ANK2 ANKRD55 ANO3 AP3M1 ARGFX ARHGAP25 ARHGAP42 ARMCX2 ASTL ATP1A4 ATP2B2 ATP5F1C ATP5MC1 AVPR1A BAIAP3 BHLHA9 BLK
BMP8B C5AR2 C7 C7orf33 C8orf48 CACNA2D4 CATSPERH CATSPERZ CCBE1 CCDC9B CD19 CDH5 CDH7 CENPF CFAP157 CGREF1 CIMAP1B CLDN16 CLEC12A CLIC5 CNPPD1 COL19A1 CPNE6 CRYBB2 CSAG3
CSF1R CSTL1 CYP4F12 DBH DERPC DIPK1C DMP1 DYNAP DYNC1H1 ECH1 EGR3 EPHX4 EXD2 EXOC1L EXOC2 EXTL1 FADS6 FAM177A1 FAM3D FAM90A1 FBLIM1 FGF8 FGFR1OP2 FOSB FOXJ1
FOXR1 FSHR GALNT5 GAS2L3 GATA5 GFRA1 GJD2 GLUD2 GLYATL1 GLYATL3 GNPTAB GOLGA6A GOLGA8K GOLGA8T GPC2 GPR150 GPR22 GPRC5A GREM1 GZMM H2BW2 HBG2 HLA-DOB HMGXB3 HPR
HS3ST6 HSD3B2 HTR3E HYLS1 IKZF1 IL10RA IL2RB IRF8 IRX4 ITGAD ITIH2 IZUMO4 KCNIP2 KCNN4 KCNT1 KCTD18 KIF19 KIF21A KISS1 KLHL10 KLHL33 KMO KNSTRN LAG3 LAX1
LCNL1 LDHC LGR5 LGSN LMOD2 LOC124903233 LOC124903372 LRRC15 LRRC3 MAB21L3 MAMDC4 MAMLD1 MCHR2 MEPE METTL21C MKI67 MOG MR1 MRLN MUC12 MYH3 MYO16 MYO1A NDP NIM1K
NNMT NPIPA7 NPPB NT5C1B NT5DC4 NTN5 NUS1 OAZ3 OIT3 OR10J1 OR2A12 OR51I2 OR52E4 OR52N2 OR5B12 OR6J1 OR8D4 OTP OXER1 P2RX3 PCBD1 PCDHA2 PCDHA7 PCDHA8 PCDHGB5
PCDHGB7 PCDHGC4 PCK1 PEAK3 PHACTR3 PIH1D2 PIK3R6 PLA2G10 PLCXD3 POLD1 POLG2 POLR2J2 PON1 PRC1 PRKD3 PRODH2 PTAR1 PTGER2 PTGER3 PTPN20 QTRT1 RAB1B RAB44 RAMP3 RIIAD1
RIPPLY3 RP1L1 RPL7L1 RPS6KA4 RRAGC RSF1 RSPH10B RSPO4 SCN2B SCNN1D SCNN1G SCYL1 SEC14L3 SERPINA6 SFTA2 SHD SHISA8 SLC22A9 SLC23A3 SLC35E2B SLC7A9 SLCO2B1 SLFN12 SMPD3 SNPH
SP8 SPAAR SPATA31C1 SPATA32 SPINT4 STXBP5L SYCE2 TAL2 TAPBP TAS1R1 TBATA TBC1D26 TEX19 TIGD7 TLR10 TM9SF4 TMEM276 TOX4 TPPP2 TREH TRIM17 TRIM60 TSACC TUBA4B TUSC1
UBE2E3 UBLCP1 UQCRC2 USH1G VSX1 WASL WBP1L WDR62 XPNPEP2 YWHAE ZACN ZBTB39 ZFTA ZNF414 ZNF436 ZNF679 ZNF778

Silenced gene: UQCRHL
